Gene set: LJP005 A375 24H-XMD16-144-10
Species: Homo sapiens
Database: Enrichr library LINCS L1000 Chem Pert
Set type: genes differentially expressed after treatment with a drug or compound
Resource: https://clue.io/

Up-regulated or higher (94):
PTGS1, GATA3, H2BC12L, CCN1, DUSP5, KLHL21, ZNF331, KDM5B, EPAS1, H4C8, SERPINA3, NFIL3, CITED2, CD55, BAMBI, ISG15, ATF3, RGS16, NUPR1, KIF2C, FILIP1L, GPNMB, ERBB4, FAM117A, ISG20,
BLNK, CYLD, MMP3, PIK3R3, HMOX1, CDC42BPA, INSIG1, TMEM158, SOD2, TRPS1, H2BC12, COL11A1, FGG, GNLY, H2BC4, GADD45B, H2BC9, RUNX1T1, CPE, FOSB, H2BC5, NMRK1, SLC2A3, ASS1, HLA-DQA1,
ZFP36, ARG2, SERPINF1, TFRC, H2BC7, SCD, H2BC6, PLK2, ID2, CCDC92, TUBB2A, APBB2, SULF1, ROBO1, LGMN, PEG10, IER5, PELI1, RND3, H2BC21, PDZD2, MYO1B, RGCC, CHI3L2, BTG1,
FOS, AMDHD2, ALOX5, SAT1, GADD45A, HMGCS1, CHI3L1, LTB, H3C10, H1-2, APOB, DPP4, ADM, H2AC6, SQLE, RORA, HSPA1A, BTG2, IFRD1

Down-regulated or lower (64):
- AURKA (aurora kinase A)
- B3GNT1
- BANF1 (barrier to autointegration nuclear assembly factor 1)
- CCNA2 (cyclin A2)
- CDC20 (cell division cycle 20)
- CDCA4 (cell division cycle associated 4)
- CDH2 (cadherin 2)
- CDK1 (cyclin dependent kinase 1)
- COL5A1 (collagen type V alpha 1 chain)
- CSE1L (chromosome segregation 1 like)
- CSTA (cystatin A)
- DCK (deoxycytidine kinase)
- DKK1 (dickkopf Wnt signaling pathway inhibitor 1)
- ERBB3 (erb-b2 receptor tyrosine kinase 3)
- EREG (epiregulin)
- FEN1 (flap structure-specific endonuclease 1)
- FXYD5 (FXYD domain containing ion transport regulator 5)
- GINS1 (GINS complex subunit 1)
- HAT1 (histone acetyltransferase 1)
- HLTF (helicase like transcription factor)
- HMG20B (high mobility group 20B)
- HMGA2 (high mobility group AT-hook 2)
- HOPX (HOP homeobox)
- IFITM2 (interferon induced transmembrane protein 2)
- JADE2 (jade family PHD finger 2)
- KIF14 (kinesin family member 14)
- KIF20A (kinesin family member 20A)
- KRT13 (keratin 13)
- LGALS3BP (galectin 3 binding protein)
- LMNB1 (lamin B1)
- LMNB2 (lamin B2)
- LPAR1 (lysophosphatidic acid receptor 1)
- MAP7 (microtubule associated protein 7)
- MCM10 (minichromosome maintenance 10 replication initiation factor)
- MCM4 (minichromosome maintenance complex component 4)
- MELK (maternal embryonic leucine zipper kinase)
- NES (nestin)
- PARP2 (poly(ADP-ribose) polymerase 2)
- PLAT (plasminogen activator, tissue type)
- PLP1 (proteolipid protein 1)
- PLPP2 (phospholipid phosphatase 2)
- POLE2 (DNA polymerase epsilon 2, accessory subunit)
- PRDX3 (peroxiredoxin 3)
- PYCR1 (pyrroline-5-carboxylate reductase 1)
- RPS11 (ribosomal protein S11)
- S100A2 (S100 calcium binding protein A2)
- SEPHS1 (selenophosphate synthetase 1)
- SFN (stratifin)
- SLC26A2 (solute carrier family 26 member 2)
- SNRPB (small nuclear ribonucleoprotein polypeptides B and B1)
- SPARC (secreted protein acidic and cysteine rich)
- SPINK5 (serine peptidase inhibitor Kazal type 5)
- SRC (SRC proto-oncogene, non-receptor tyrosine kinase)
- SUV39H1 (SUV39H1 histone lysine methyltransferase)
- TLR4 (toll like receptor 4)
- TM4SF1 (transmembrane 4 L six family member 1)
- TOP2A (DNA topoisomerase II alpha)
- TRIP6 (thyroid hormone receptor interactor 6)
- TSPAN8 (tetraspanin 8)
- TSPO (translocator protein)
- TUBB (tubulin beta class I)
- TYMS (thymidylate synthetase)
- UBE2C (ubiquitin conjugating enzyme E2 C)
- VCAN (versican)
